# BRD-K89224880_-666_MCF7_24.0_h_10.0_um

Organism: Homo sapiens
Source: Harmonizome dataset LINCS L1000 CMAP Signatures of Differentially Expressed Genes for Small Molecules
Set type: small molecule perturbation
Association: gene-small molecule associations by differential expression of gene following small molecule perturbation
Measurement: gene expression by L1000 assay

Increased expression (118):
1060P11.3, A2M, ABCA8, ABCC2, ABCG2, ABHD4, ADM, AHNAK2, AKR1B1, AKR1B10, AKR1C1, AKR1C2, AKR1C3, ALOX5AP, ANXA1, AQP3, BLVRB, CALR, CBR3, CENPE, CES1, CHST11, CLU, COLEC12, CTSA,
CTSL, CTSZ, CYP1B1, DEFB1, DKK1, DSP, EGFR, EMC3, EPAS1, EPHX1, ETV5, FBLN1, FGG, FTH1, G6PD, GABRE, GCLC, GCLM, GDF15, GPC1, GPM6B, GPX2, GULP1, HCAR3, HMOX1,
HOPX, HSPA2, HTATIP2, IDS, IGF2BP3, JAG1, KDM3A, KRT17, KRT6A, KYNU, LPAR1, LRP8, MAFG, MALL, ME1, MIR22HG, MKNK2, MMP7, MPP1, MTF2, NAMPT, NDRG1, NIBAN1, NOTCH1, NQO1,
NR0B1, OPN3, PERP, PFN2, PIR, PLIN2, PLPP3, PNKP, PSAP, PTP4A1, RAP1GAP, RND3, S100A7, S100A8, S100A9, S100P, SFN, SLC7A11, SLPI, SMCO4, SOAT1, SQSTM1, STOM, TACC2, TALDO1,
THBD, TIMM22, TKT, TNS1, TRDV3, TRIB3, TSKU, TSPAN7, TUBB2A, TXN, TXNRD1, UCHL1, UGDH, VEGFA, XIST, ZFP36L2, ZMIZ1, ZNF91

Decreased expression (51):
AGR2, ANXA6, ANXA9, AOX1, C6orf62, CA9, CFB, CREB3L1, CTSE, DEPTOR, DNAJC12, DPYSL2, EIF5A, ELOVL6, ESR1, EVL, FBP1, FHL2, GCH1, HLF, HNMT, HOXC6, LGR5, LYZ, MUC1,
MYB, PAN2, PDZK1, PLAT, PODXL, PRSS23, PXDN, RBP1, RPS4Y1, SDC2, SERPINA1, SERPINA6, SF1, SLC4A4, SNHG32, SPDEF, SPINK4, SPON1, TFF1, TFF2, TFF3, TFPI2, TPBG, TSPAN6, TSPAN8,
UGT2B15
